CRCGN013_HEPG2_24H:A09
Homo sapiens, Harmonizome dataset Carcinogenome Chemical Perturbation Carcinogenicity Signatures

n-(9-oxo-9h-fluoren-2-yl)acetamide 5.06 um perturbation at 24 h in HEPG2 (Carcinogenome)

Set type: small molecule perturbation
Association: gene-small molecule perturbation associations by differential expression of gene following small molecule perturbation
Measurement: gene expression by L1000 assay

Increased expression (30):
NUDT9, E2F2, CTSL, MYLK, SQOR, KLHL21, INPP1, LRP10, ALAS1, PHKA1, NOL3, MVP, GPER1, ICAM1, PLS1, CDPF1, GATA3, VPS28, IDE, BZW2, CBR3, RAB11FIP1, ST6GALNAC2, ATP11B, PCBD1,
FHL2, TXNRD1, PRR15L, VAV3, RRAGA

Decreased expression (20):
CCNB2, SLC7A5, PCNA, GNAS, IARS2, SLC35F2, LDHD, CDC20, FGFR4, UBE2C, CHEK1, MRPS2, CDC25B, HLA-DMA, MAPK13, VDAC1, CDKN1B, DHRS7, DECR1, EIF5
